Set: Etv2 Scl Timely Hemogenic GSE92535 3
Species: Mus musculus
Database: Enrichr library RNAseq Automatic GEO Signatures Mouse
Study: GSE92535
Set type: genes differentially expressed between conditions of a GEO RNA-seq study

Up-regulated or higher (250):
Btbd9, Tes, Tsg101-ps, Map3k6, Cercam, Rhox6, Rab37, Nrxn3, Them6, Lrba, Pnpla2, Gcnt2, Marveld2, Clic6, Bcam, Tubb3, Mycbp2, Epb41, Esd, Scn1a, Pex7, Creg1, Cgn, F2rl1, Mid1,
Extl3, Mapkapk3, Ap1s3, Prrg4, Helz, Atp10a, Cldn6, Cnr2, Ripk4, Abcc4, Tmc8, Herc1, Nabp1, Ptprn, Acot7, Sh3kbp1, Gm19203, Tjp2, Knop1, Ptk2b, Slc16a6, Mphosph10, Lzts1, Grhl1, Rap1gap2,
Wbp4, Rassf9, Arhgef12, Larp1b, Cyfip2, Esco2, Ptpre, Otx2, Cdc42bpg, Ctsc, Sucla2, AI467606, Gm14735, Atosb, Slc26a10, Pde6h, I830077J02Rik, Nat8f3, Klf5, Rbm26, Htr2a, Cap2, Kpna3, Tbc1d8, Fbxl3,
Plscr1, Entpd4, Trib3, Unc13b, Lcp1, Setdb2, Pak1, Gm7964, Zic2, Pcca, Ftl2-ps, Thsd4, Ablim1, Jag2, Tmprss2, Draxin, Cpt1c, Bin3, Rcbtb1, Aqp8, Syngr1, Atp2b4, Glo1, Lama5, Abca3,
Dis3, Ctse, RP23-221P20.2, Cln5, Hmbox1, Camta1, Lgr5, Gm11478, Sod3, Spint1, Dusp10, Hrc, Neu1, Bnip3l, Pibf1, Gm21748, Pdlim2, Gprc5b, Dnah8, Ankrd33b, Clu, Tnrc6c, Ccdc141, Glul, Lrp2,
Ugt8a, Fgf2, Rab11fip1, Miga1, Kcnc1, Il17ra, Rhox8, Tnfrsf25, Gvin1, Zfhx4, Syk, Frem2, Optn, Kif13b, Ubac2, Lratd1, Ftl1-ps1, Cdkn2a, Fam110c, Impact, Lmo2, Xk, Bora, Lyst, Pop4,
Naip6, Tdrp, Ifnlr1, Prkcz, Taok3, Gpm6a, Def6, Glp1r, Ccdc25, Plekha7, Mkrn1, Naa16, Mroh1, Trp63, Ca2, Gm14443, Lat2, Slc7a8, Tk1, Reep6, Gm15580, Rnaseh2b, Cx3cl1, Fndc3a, Entrep1, Aim2,
Gm15807, Ssx2ip, Camk1d, Gm5254, Fbxo6, 9930012K11Rik, Adgrb3, Dock9, Zfp473, Dnajc3, Uchl3, Bptf, Rasd2, Espn, Hkdc1, B2m, Gm12879, Rabgef1, Epb42, Prnd, Naip5, Man2b2, Fhip2b, AC152063.15, Esx1,
Fcho1, Tnik, Ptpn14, Kctd12, Tnfrsf23, Syne1, Gm7609, Slc39a4, Ddah1, Gm6394, Cyb5r1, Rasgrp4, Tex15, GM21860, Samd9l, Borcs7, Snhg11, Gpalpp1, Inf2, Phgdh, Ebf1, Ftl1-ps2, 2200002D01Rik, H2-K1, Vav3,
Ikzf2, Abca2, Zfp619, Nat2, Prkab1, Dyrk3, Atp2b2, Celsr3, Tfap2a, Frmpd1, Laptm5, Fzd10, Nudt18, RP24-502D8.3, Hook1, Gadd45b, Psmd12, Tbx15, Specc1, Gja4, Dock5, Smox, Dgkh, Gfi1

Down-regulated or lower (250):
4921509O09Rik, 4930503L19Rik, 4933427D14Rik, A530016L24Rik, Aard, Aarsd1, Adam12, Adrb2, Akr1a1, Alad, Aldh3a2, Ankfy1, Ano1, Antxr1, Aplnr, Arl4c, Asb4, Atf7ip, B630019K06Rik, Bach2, Bambi, Basp1, Begain, Ca11, CAAA01147332.1,
Cadm3, Capn6, Casd1, Ccdc80, Cdc42ep4, Cfap20dc, Chst14, Cnot8, Cnrip1, Cntln, Col1a2, Col23a1, Col4a5, Col4a6, Col5a2, Cox11, Cracd, Creb3l2, Cs, Cxxc4, Daam2, Dchs1, Ddx3y, Dgcr6, Dip2a,
Dlk1, Dock10, Dpysl3, Edil3, Ednra, Eef1akmt2, Eif2s3y, Elovl5, Epdr1, Fam107b, Fam149a, Fam3a, Fbln1, Fbn2, Fermt2, Fgfr1, Flii, Flot2, Fndc4, Fos, Fosb, Foxf1, Gabbr1, Gm10167, Gm10638,
Gm13168, Gm13456, Gm20691, Gm3252, Gm4332, Gm4459, Gm8206, Grb10, Gulp1, H1f2, H2ac8, H2az2, H2bc12, H2bc14, H2bc15, H2bc6, H3c11, H3c2, H3c4, H4c11, H4c18, H4c9, Hand1, Hlx, Hmga2,
Hoxa13, Hoxb3, Hoxb5, Hoxb7, Hoxb8, Hoxc8, Hoxd10, Hoxd4, Hoxd9, Hprt1, Htatip2, Idh2, Ift122, Igf1r, Igf2bp2, Igf2r, Igfbp4, Irx3, Isl1, Jag1, Jam3, Jcad, Kank1, Kcnk5, Kcns3,
Kctd17, Klhdc10, Klhl13, Klk1b22, L3mbtl3, Lama4, Ldlrad3, Ltbp1, Mageh1, Magel2, Man1a, Marcksl1, Matn3, Mcts2, Mecom, Mettl23, Mfhas1, Mkrn3, Mmp15, Mmp2, Morc4, Mpdz, Psap, Myh10, Nat9,
Ndn, Ndst1, Nemp1, Nicn1, Nrm, Nrp1, Nxf3, Palld, Parva, Pdzd11, Peg12, Peg3, Phactr2, Plac1, Pls3, Prdm6, Prr11, Prrt2, Prxl2a, Psmb3, Ptgr3, Ptprd, Ptpru, Pwwp3b, Pxdn,
Rbfox2, Rcn3, Rgs5, Rhobtb1, Rlf, Rpl15-ps6, Rpl3-ps1, Rprm, Rps15a-ps8, Rtl8a, Rtl8b, Rufy1, Rundc1, Sap30l, Sema4c, Septin10, Sez6l, Sgcd, Slc16a2, Slc2a13, Slc38a4, Slc4a4, Slit2, Slit3, Smarca1,
Smurf1, Smyd2, Snn, Socs3, Sox6, Spice1, Spred2, Srebf1, Srp54b, St6gal1, Stk39, Syngr4, Tars3, Tbc1d16, Tcerg1l, TCTE3, Tdo2, Tef, Timp2, Tmem109, Tmem176a, Tmem176b, Tmem215, Tmem94, Tnfaip1,
Tnfrsf1a, Tnfsf13, Tns3, Tom1l2, Trim25, Tshz2, Tspan2, Tspan6, Tvp23b, Ube2z, Ublcp1, Uevld, Ulk2, Uqcrfs1, Usp29, Vegfc, Vldlr, Vta1, Wdr19, Wdr45b, Wsb1, Xkr5, Zfp423, Zfp9, Zim1
